Organism: Homo sapiens
Source: Harmonizome dataset Carcinogenome Chemical Perturbation Carcinogenicity Signatures
Set type: small molecule perturbation
Association: gene-small molecule perturbation associations by differential expression of gene following small molecule perturbation
Measurement: gene expression by L1000 assay

Increased expression (16):
CNPY3, MAP3K4, PRKCH, IARS2, ST6GALNAC2, CLPX, PHKA1, HAUS4, ACAA1, GALE, TBC1D1, SCRN1, NLRP4, BLMH, EGR1, PABPC1

Decreased expression (13):
- CD24 (CD24 molecule)
- NCK1 (NCK adaptor protein 1)
- FAM13B (family with sequence similarity 13 member B)
- SLC35F2 (solute carrier family 35 member F2)
- ANKRD10 (ankyrin repeat domain 10)
- ZNF668 (zinc finger protein 668)
- HERPUD1 (homocysteine inducible ER protein with ubiquitin like domain 1)
- SNIP1 (Smad nuclear interacting protein 1)
- FASTKD5 (FASTK mitochondrial RNA regulator 5)
- NECTIN3 (nectin cell adhesion molecule 3)
- CEMIP2 (cell migration inducing hyaluronidase 2)
- TRIM36 (tripartite motif containing 36)
- STAT1 (signal transducer and activator of transcription 1)

Set: CRCGN015_MCF10A_48H:I08
phenformin 33.49 um perturbation at 48 h in MCF10A (Carcinogenome)
